Bcl6 Neurogenic Vitro Cortical GSE133031 1
Mus musculus, Enrichr library RNAseq Automatic GEO Signatures Mouse

Study: GSE133031
Set type: genes differentially expressed between conditions of a GEO RNA-seq study

Up-regulated or higher (250):
Abcg2, Acta2, Actn4, Adam19, Adamts5, Ahr, AI661453, Amdhd2, Amotl2, Amph, Anxa1, Anxa3, Arhgef5, Arid3b, Asic1, Ass1, Bcl3, Bcl6, Bhlhe23, Bhlhe40, Bmp7, Brsk1, Ccdc80, Ccl2, Ccl20,
Cdh1, Cdx2, Cebpd, Chi3l1, Chrna3, Chrnb2, Chrnb4, Chst8, Cited2, Cnn2, Cntn2, Coro1c, Cpt1a, Crabp1, Crmp1, Crot, Csf1, Csrnp1, Cul7, Cyp1a1, D7Ertd443e, Dcx, Dgkk, Dnmt3l, Dok2,
Dpysl3, Dsc2, Dusp4, Ebf2, Efnb1, Elavl3, Entpd2, Eogt, Eomes, Nbl1, Epha1, Epha2, Erbb3, Esyt1, Ets1, Evx1, Exoc6b, F11r, F2rl1, Fabp3, Fam78b, Fgd1, Flg, Fhip1a, Flnc,
Flt1, Fosl2, Frrs1l, Fst, Fzd8, Gadd45a, Galnt14, Gas2l1, Gbp2, Gdpd5, Gprc5c, Grem2, Grhl2, Grhl3, Grm2, Hbegf, Hmgn5, Hoxd9, Hspb8, Iffo2, Ifit1, Ina, Inf2, Irak2, Irgm1,
Itga7, Jade2, Jak3, Junb, Jup, Kcnh1, Kctd10, Kifc3, Kirrel1, Kit, Klf4, Klhl13, Klhl4, Klhl6, Krt8, L1td1, Lasp1, Lcn2, Lefty2, Lhx2, Lhx9, Limk2, Llgl2, Lmx1b, Lrrfip1,
Ly6a, Mab21l1, Man1a, Mapk8ip2, Ebf3, Marveld2, Mdga1, Mmp24, Mmp9, Mov10, Mpeg1, Mras, Muc15, Mvp, Myadm, Myh9, Myo1c, Nacad, Nanog, Nanos3, Neurl1a, Nhlh2, Npr1, Nrk, Nuak1,
Nup62cl, Nxph4, Patj, Pcdh7, Pcsk6, Pde2a, Pdgfa, Pdgfb, Pdlim7, Peg10, Phf13, Phlda1, Pianp, Piezo1, Pik3cb, Pik3cd, Pip4k2c, Pitpnm3, Pkdcc, Plcb4, Plekhf2, Plekhg3, Plxnd1, Pou2f2, Pou4f1,
Prdm1, Mbp, Ptgs1, Radil, Ralgds, Rbms1, Relt, Rgmb, Rhbdf1, Rhou, Ripk2, Rnf128, Robo3, Rrp12, Samd9l, Sat1, Scara5, Scrt1, Scrt2, Tdh, Sema3d, Sema3e, Sgk1, Shc2, Shox2,
Sik1, Slc12a4, Slc29a1, Slc30a2, Smad7, Spry4, Sptan1, Sptbn2, Src, Steap1, Steap2, Stxbp1, Svop, Syt13, T, Tafa4, Tagln2, Tbc1d30, Tbr1, Tdrd5, Tent5b, Tfap2b, Tfap2c, Tgfa, Tgtp1,
Thbs1, Tln1, Tlx3, Tmcc2, Tmem63a, Tnfrsf11b, Tor3a, Tpm1, Traf4, Trib3, Trp53inp2, Ttyh2, Tubb3, Unc5b, Uncx, Usp27x, Usp43, Vangl1, Vgll3, Wsb2, Wscd2, Xkr7, Ywhag, Zdhhc8, Zfpm1

Down-regulated or lower (250):
A2m Aass Abca4 Abca8b Ackr3 Acot1 Acsbg1 Acsl3 Adamts8 Adcyap1r1 Adgrb3 Aldoc Ankrd63 Ano1 Arhgap18 Atp10d AW551984 Barx1 BC024139 Bnip3 Bnip3l Brinp2 Btla Ca14 Calcr
Camk2d Camkv Ccdc190 Ccdc81 Ccl17 Cd59b Cdc25b Cdca7l Cdh18 Cdh8 Cenpq Cfap210 Chrdl1 Chrm2 Chst3 Cldn1 Clxn Clybl Cnih3 Cnksr3 Cntnap2 Coil Crb2 Cripto Cspg5
Cyp26b1 Cyp46a1 Ddx25 Dhrs3 Dhrs7 Dlg2 Dmrt1 Dtl Dtx4 E2f2 Ednrb Eef2k Efhd1 Egln1 Egln3 Eif1ax Elovl5 Emilin2 Enkur Enpp2 Enpp3 Entpd1 Ephb1 Eras Erbb2
Fabp7 Fam162a Fam181a Fbln1 Fgf13 Fgfbp3 Fgfr3 Fhod3 Foxb1 Frmd5 Fstl1 Fuz Galnt16 Gas7 Gatm Gdpd2 Gemin8 Glb1l2 GM11518 Gm17936 Gm5934 Gpi1 Gpr139 Gpr45 Gria1
Gria3 Gsdme Gucy2c H2-Ab1 H2-K1 Hdac5 Hes5 Hey1 Hsd17b8 Igfbp2 Igsf1 Ikzf1 Inip Ints6l Irx2 Irx3 Itgb3bp Jam3 Katnal2 Kbtbd11 Kcnab1 Kcnj3 Klhl23 Klk13 Knstrn
Kyat3 Layn Ldb2 Ldha Lhx6 Lratd1 Lrrc3b Lrrc51 Lrrc61 Fez1 Macir Mecom Mfsd2a Mgarp Moxd1 Mpped2 Mthfd1l Mycl Ncapd2 Ndrg1 Ngef Npas1 Npy Nr2e1 Nrarp
Ntrk2 Nudt7 Nusap1 Oip5 Otx2 Pbk Pclaf Pde1b Pdlim3 Pdzph1 Pdzrn3 Pea15a Pex5l Pfkl Pgk1 Pgm2 Phgdh Pim2 Pla2g7 Plce1 Pllp Plpp3 Poglut2 Ppp1r1b Ppp2r1b
Prdx4 Prom1 Prps1 Rab28 Rad51ap1 Rassf2 Rassf5 Rbm24 Rfc4 Rgma Rhd Rpl5 Rspo1 Sall2 Satb1 Sclt1 Scn5a Sdc1 Sema5b Septin6 Sfrp1 Sfrp2 Shisa3 Slc16a2 Slc1a3
Slc26a7 Slc2a1 Slco4a1 Smarca2 Smarcd3 Sncb Sox14 Sox3 Sox8 Sox9 Spon1 Ssbp2 Stc1 Stc2 Stk32a Stk39 Stxbp6 Sytl2 Tcf19 Tdgf1-ps1 Tdrkh Tent5a Tex21 Tfdp2 Thbs2
Thnsl1 Timm21 Tmeff2 Tmem35a Tmem47 Tmem98 Tmod1 Tmt1a Tox2 Tpi1 Trpc4 Trpc7 Tspan7 Ttyh1 Ubr7 Ufsp2 Vcam1 Vit Vstm2b Vtn Wiz Wnt7a Wnt7b Zbtb44 Zcchc18
